Gene list: S-Adenosyl-L-methionine (disulfate tosylate)_LOX-IMVI
Species: Homo sapiens
Database: Harmonizome dataset Tahoe Therapeutics Tahoe 100M Perturbation Atlas
Description: S-Adenosyl-L-methionine (disulfate tosylate) perturbation in LOX-IMVI cell line (Tahoe Therapeutics)
Set type: drug perturbation
Association: gene-drug perturbation associations by differential expression of gene following drug perturbation
Measurement: gene expression by RNA-seq

Increased expression (100):
- RPL35A (ribosomal protein L35a)
- NEDD4L (NEDD4 like E3 ubiquitin protein ligase)
- TPT1 (tumor protein, translationally-controlled 1)
- RPL37A (ribosomal protein L37a)
- HNRNPH1 (heterogeneous nuclear ribonucleoprotein H1)
- RPS27A (ribosomal protein S27a)
- RPS29 (ribosomal protein S29)
- RPL31 (ribosomal protein L31)
- RPS8 (ribosomal protein S8)
- INTS6 (integrator complex subunit 6)
- POLR2A (RNA polymerase II subunit A)
- HSP90B1 (heat shock protein 90 beta family member 1)
- ACTG1 (actin gamma 1)
- RPL38 (ribosomal protein L38)
- WDR45B (WD repeat domain 45B)
- RPS16 (ribosomal protein S16)
- TEX14 (testis expressed 14, intercellular bridge forming factor)
- PPP6R3 (protein phosphatase 6 regulatory subunit 3)
- WSB1 (WD repeat and SOCS box containing 1)
- RPLP2 (ribosomal protein lateral stalk subunit P2)
- NUP58 (nucleoporin 58)
- HSPA5 (heat shock protein family A (Hsp70) member 5)
- SQSTM1 (sequestosome 1)
- RPS10 (ribosomal protein S10)
- PTMA (prothymosin alpha)
- HLA-B (major histocompatibility complex, class I, B)
- CTNND1 (catenin delta 1)
- ARIH1 (ariadne RBR E3 ubiquitin protein ligase 1)
- PPP1R10 (protein phosphatase 1 regulatory subunit 10)
- IGFBP3 (insulin like growth factor binding protein 3)
- CD55 (CD55 molecule (Cromer blood group))
- SPTAN1 (spectrin alpha, non-erythrocytic 1)
- RPS23 (ribosomal protein S23)
- UQCRB (ubiquinol-cytochrome c reductase binding protein)
- RPS25 (ribosomal protein S25)
- PPP1R15A (protein phosphatase 1 regulatory subunit 15A)
- PPFIA1 (PPFI scaffold protein A1)
- RPL9 (ribosomal protein L9)
- PLEC (plectin)
- EPS8 (EGFR pathway substrate 8, signaling adaptor)
- RPLP1 (ribosomal protein lateral stalk subunit P1)
- USP36 (ubiquitin specific peptidase 36)
- IFRD1 (interferon related developmental regulator 1)
- HLA-A (major histocompatibility complex, class I, A)
- SPAG9 (sperm associated antigen 9)
- PUM1 (pumilio RNA binding family member 1)
- LAMB3 (laminin subunit beta 3)
- SLC9A1 (solute carrier family 9 member A1)
- LUC7L3 (LUC7 like 3 pre-mRNA splicing factor)
- B2M (beta-2-microglobulin)
- TFRC (transferrin receptor)
- GPRC5A (G protein-coupled receptor class C group 5 member A)
- LRRC23 (leucine rich repeat containing 23)
- RPS19 (ribosomal protein S19)
- RCC1 (regulator of chromosome condensation 1)
- GRB10 (growth factor receptor bound protein 10)
- RAB7A (RAB7A, member RAS oncogene family)
- UBR4 (ubiquitin protein ligase E3 component n-recognin 4)
- RPS11 (ribosomal protein S11)
- OGA (O-GlcNAcase)
- NABP1 (nucleic acid binding protein 1)
- KDM5B (lysine demethylase 5B)
- KDM3A (lysine demethylase 3A)
- RABGEF1 (RAB guanine nucleotide exchange factor 1)
- TRA2A (transformer 2 alpha homolog)
- CTNNB1 (catenin beta 1)
- HILPDA (hypoxia inducible lipid droplet associated)
- ENO2 (enolase 2)
- IRS2 (insulin receptor substrate 2)
- IER3 (immediate early response 3)
- PSME4 (proteasome activator subunit 4)
- RPL34 (ribosomal protein L34)
- MICAL2 (microtubule associated monooxygenase, calponin and LIM domain containing 2)
- S100A10 (S100 calcium binding protein A10)
- RPS21 (ribosomal protein S21)
- FLNA (filamin A)
- EIF3E (eukaryotic translation initiation factor 3 subunit E)
- GCNA (germ cell nuclear acidic peptidase)
- ADM (adrenomedullin)
- FTH1 (ferritin heavy chain 1)
- BAIAP2L1 (BAR/IMD domain containing adaptor protein 2 like 1)
- PDE10A (phosphodiesterase 10A)
- MAD1L1 (mitotic arrest deficient 1 like 1)
- BTAF1 (B-TFIID TATA-box binding protein associated factor 1)
- FUS (FUS DNA/RNA binding protein)
- MCTP1 (multiple C2 and transmembrane domain containing 1)
- EIF4A3 (eukaryotic translation initiation factor 4A3)
- RPS13 (ribosomal protein S13)
- SPSB1 (splA/ryanodine receptor domain and SOCS box containing 1)
- IRF1 (interferon regulatory factor 1)
- SEC61G (SEC61 translocon subunit gamma)
- IARS1 (isoleucyl-tRNA synthetase 1)
- NAV2 (neuron navigator 2)
- SOD2 (superoxide dismutase 2)
- ESYT2 (extended synaptotagmin 2)
- DDX39B (DExD-box helicase 39B)
- MT2A (metallothionein 2A)
- ZC3HAV1 (zinc finger CCCH-type containing, antiviral 1)
- EIF4A2 (eukaryotic translation initiation factor 4A2)
- IGF2 (insulin like growth factor 2)

Decreased expression (100):
AKAP12 VIM PRKG1 EFNA5 SLC8A1 MMP12 DTNA EXT1 GPC6 ASPH SAMD3 PLEKHA5 ADAMTS6 PBX3 PHACTR1 LSAMP GAPDH NALF1 PTPRG CDH13 PLOD2 LIMCH1 KIAA1217 KIAA1549L CDK6
LDHA RBMS3 ANK3 RUNX1 NTM SRGAP1 ERRFI1 PTPRD ALCAM ZEB1 ZNF804A SDCCAG8 CALD1 LIMS1 HMGA2 CDK14 NAV1 APBB2 MAPKAP1 PKM MAP4K4 MACF1 ANTXR2 IGF2BP2 KCNMA1
PTK2 DST RBMS1 LPP KCNQ5 MAML2 SBF2 ITGB1 PABPC1 TMPRSS15 LIMA1 DPYD SASH1 IMMP2L HSP90AA1 SUPT3H ENKUR ADAM19 MSR1 AHNAK ACTR2 MSN TANC2 ARHGAP18 C2CD2
P4HA1 JMJD1C FNDC3B CD109 MAP1B MYO10 CDC42BPA NRP2 ANO6 ITGA6 HIPK2 SIPA1L1 AKT3 TBC1D5 HSP90AB1 MAP4 EPB41L2 PRKCE DSCAM RAI14 TXNRD1 VCL MAP3K20 ASAP1 YWHAZ
